Organism: Homo sapiens
Source: Harmonizome dataset LINCS L1000 CMAP CRISPR Knockout Consensus Signatures
Set type: gene perturbation
Association: gene-gene associations by differential expression of gene A following perturbation of gene B
Measurement: gene expression by L1000 assay

Increased expression (250):
TXNDC9, CHP1, LTF, CD52, ADI1, ADD3, DNTT, RARRES1, AK4, RPS4Y1, RBM3, PEG3, CA2, PCNA, ALDH1A1, PRKAR2B, EPCAM, CEP15, THBS1, KRT19, AOX1, RFK, MAL, MFAP5, SELENOT,
CXCL12, NDN, OAT, LYZ, CSTA, OIP5, CKS2, EIF5A, MAD2L1, GALNT6, PITX3, GINS1, CASP10, LPAR6, MYB, CRIP1, POSTN, SPON1, FABP7, LEFTY1, PRR7, PROM1, PRKACB, CCR2, EMX2,
SERPINE2, SMAGP, MMP12, GTPBP8, PSMA6, AEBP1, LXN, PPP2R3C, UGP2, ECM2, COMMD8, BIRC5, RNF138, CDH3, AOC1, GUCY2C, SLC5A6, NQO1, HPRT1, H2AC25, LST1, AMD1, TMEM126B, LSM2, SPARC,
NME5, LIPT1, NUP37, EAF2, ORC4, QRSL1, HOPX, H1-10, VCAN, ESRP1, SIVA1, PLEKHF2, SIRT5, POLE2, SLC3A1, IER3IP1, CD300A, COMP, CETN2, FGL2, RSL24D1, SLC44A4, DCXR, LGALS2, HSD11B1,
UNG, PCYOX1, TMEM14B, NSG1, FAR2, PFDN5, SPA17, SDHAF3, CIAO3, CYB561, DSCC1, RFC2, HOXC6, MAPKAPK5-AS1, LGR5, PTGIS, PITPNC1, VAMP5, PCSK1N, MS4A6A, NSL1, CRIP2, FBLN5, INHBA, POLR2D,
DUT, ARID4A, LGALS13, NT5E, NUSAP1, WASHC3, SFRP4, PLGRKT, PLN, PKP2, CFI, SKIC8, TAGLN, ACSM3, H2AX, GALNT3, MT1E, ITGB3BP, SCD, GYPC, CALML4, ACE2, NAT1, COL10A1, PPP1CB,
ADH1C, ARRB2, HEPH, THAP1, VAV3, PID1, ITM2C, ESD, TSNAX, RAP1GAP2, ELP5, ITGAE, VBP1, ZFAND1, IL15, NIP7, PLPBP, SINHCAF, RLIG1, MT1G, POLE3, RAC2, AHCY, CDCA4, NEK2,
SPINT2, OLFM4, RMND1, TCEAL9, IMPA2, TSPYL5, NCK1, GUK1, PSME1, MT1H, MAPKAPK5, IL7, DCN, LSM6, DYNC2LI1, TSPAN8, PCK1, EAPP, PXMP2, GCHFR, RGS10, LSM1, RUBCNL, CD48, ASH2L,
HLA-DQA1, CTSS, TSPAN1, CARHSP1, MME, MREG, DYRK4, VRK1, HEBP2, CD59, MGAT4A, RPA3, KDM5D, DLGAP5, SLC4A4, MUC4, GABRP, FERMT1, HSD11B2, DEF8, HMGN4, APOBEC3G, CRBN, ATG5, NHERF1,
PDSS1, PRIM1, TRIB2, PRUNE2, ELOVL6, IFRD2, FKBP1B, THOC7, TMEM38B, RFC4, HIGD1A, SLC35A5, PDGFRA, NANS, EFHC2, ACTR6, ATRAID, ABHD10, THYN1, ITGA4, APOC1, TFDP2, RGS4, IFT52, PTGER2

Decreased expression (250):
XIC, MX1, TNFRSF10B, STC2, DST, BASP1, HSPB8, RTN2, AUTS2, GNAS, IFI27, MET, KRT17, IFI44L, PEG10, ISG15, LOXL2, KRT23, TGFBI, SLC7A11, SERPINB8, IGSF3, INHBB, OLFML2A, UBR4,
TRIO, NEAT1, ATP9A, SLC75A1, NFKBIE, HEY1, AKR1C2, PFKFB3, SLC2A1, SETBP1, EPHA2, APOLD1, RAPGEF2, SMC1A, TNS3, PLXNB2, CADM1, NOTCH2NLA, SIK1, SOX9, GABRE, OGT, CKM, TTN, NXN,
MID1, DOCK9, GSDME, DNAJA3, RHOBTB3, IGF2BP3, ZNF589, VWF, SERTAD2, MTUS1, MAP4K4, BST2, S100A2, DYNLL1, SPEN, BCAT2, ARHGEF2, IRS1, PJA1, FRY, COL4A1, FOXF1, ATP2A2, SIRT3, KMT5B,
WWC3, NBPF10, LGALS3BP, AKR1C1, MLPH, SPATS2L, SMAD3, PIEZO2, VEGFA, MYBPC1, IFI6, TNNC1, TENT5A, OAS1, PLK2, PMP22, NAV2, MGLL, MYL11, PKD1P1, TNNI1, PMEPA1, LRRC17, RELB, AIM2,
PNN, IRF9, COL4A5, DDR2, DDX21, ABCG1, NPIPA1, PCDH17, ARID4B, AMIGO2, TENT4A, PRRC2C, MYL1, BAG3, USP47, ITGA3, GRB10, MEIS1, CNPY3, UPK1B, MAF, RASGRP3, TRIB1, IFIT1, PBX3,
MTCL1, CREB3L2, PFN2, ARHGEF12, PFKP, SETD5, REEP1, TACC2, CASQ2, EGR2, S100A11, ABCA1, DDX17, HMOX1, LCP1, PPP1R3C, TNNC2, MEF2C, SMARCC2, MARCHF6, RBFOX2, FOSB, SEC14L1, CLU, MARK1,
IGF2R, EGR1, ARHGAP17, APOD, KLHL41, KYNU, PPP1R15A, ENTPD4, ZEB1, FN1, ITPRID2, SLC7A5, EPHB2, ZMYM2, BCL3, AHCYL1, RIN2, RERE, HERC1, GTPBP2, NMNAT2, NEK9, EEF1A2, SLC39A6, MMP2,
GSTM3, ZZEF1, USP9X, TRIB3, MN1, ZBTB35, LAMB3, COL7A1, IER5, COL6A1, ASNS, DNMBP, AMOTL2, CDA, MLLT3, CCNL2, GEM, HSP90AB1, GBP2, SMARCA1, NOTCH3, SH3BP4, PDGFC, UBA1, FYCO1,
NIBAN1, ITPKB, PDE4DIP, ATF7IP, ADCY9, DDIT3, HSPA5, WARS1, ZFP36, PHIP, FZD2, PLXNA1, DMD, SMYD3, CBS, TBX2, TPBG, PAX6, CYP2B6, MYO10, SLC7A1, NR4A2, MYH9, RGS16, ADGRG6,
PPL, NBEA, PAM, AKR1B10, DDX3X, TRAF3, AQP1, CTSA, LAMA5, RUNX3, ZC3H11A, JMJD1C, CHD9, OAS2, NES, STAT1, COL9A2, TGFB2, MYOF, PLEKHM1, DAAM2, SUPV3L1, NCOR1, GPATCH8, ENO3

Set: PAQR7
progestin and adipoQ receptor family member VII.  (NCBI Entrez Gene Database, 164091)
Link: https://ncbi.nlm.nih.gov/gene/164091
